# CPC006 HCC515 6H-piplartine-10.0

Organism: Homo sapiens
Source: Enrichr library LINCS L1000 Chem Pert
Set type: genes differentially expressed after treatment with a drug or compound
Resource: https://clue.io/

Up-regulated or higher (66):
- C2orf42 (chromosome 2 open reading frame 42)
- SUV39H1 (SUV39H1 histone lysine methyltransferase)
- ITGB3 (integrin subunit beta 3)
- HUS1 (HUS1 checkpoint clamp component)
- CAPRIN1 (cell cycle associated protein 1)
- ACTL8 (actin like 8)
- OTOF (otoferlin)
- PMP22 (peripheral myelin protein 22)
- BSPRY (B-box and SPRY domain containing)
- XK (X-linked Kx blood group antigen, Kell and VPS13A binding protein)
- ATP8B2 (ATPase phospholipid transporting 8B2)
- OR10H2 (olfactory receptor family 10 subfamily H member 2)
- FGF5 (fibroblast growth factor 5)
- DICER1 (dicer 1, ribonuclease III)
- COL11A2 (collagen type XI alpha 2 chain)
- MTHFD2 (methylenetetrahydrofolate dehydrogenase (NADP+ dependent) 2, methenyltetrahydrofolate cyclohydrolase)
- UTP14A (UTP14A small subunit processome component)
- BTD (biotinidase)
- BCL6 (BCL6 transcription repressor)
- LAP3 (leucine aminopeptidase 3)
- PTK2B (protein tyrosine kinase 2 beta)
- ANKRD12 (ankyrin repeat domain 12)
- SLC35A1 (solute carrier family 35 member A1)
- CD1A (CD1a molecule)
- AURKA (aurora kinase A)
- CCND3 (cyclin D3)
- HNF4G (hepatocyte nuclear factor 4 gamma)
- CACNA1B (calcium voltage-gated channel subunit alpha1 B)
- AQP1 (aquaporin 1 (Colton blood group))
- WASHC4 (WASH complex subunit 4)
- CNTN1 (contactin 1)
- CD44 (CD44 molecule (IN blood group))
- PPAN (peter pan homolog)
- TMCO1 (transmembrane and coiled-coil domains 1)
- CD1B (CD1b molecule)
- CYLC2 (cylicin 2)
- RITA1 (RBPJ interacting and tubulin associated 1)
- NPBWR2 (neuropeptides B and W receptor 2)
- KLHL21 (kelch like family member 21)
- ST3GAL6 (ST3 beta-galactoside alpha-2,3-sialyltransferase 6)
- EPS8 (EGFR pathway substrate 8, signaling adaptor)
- HSPH1 (heat shock protein family H (Hsp110) member 1)
- EDAR (ectodysplasin A receptor)
- C5 (complement C5)
- IGHM (immunoglobulin heavy constant mu)
- PMPCA (peptidase, mitochondrial processing subunit alpha)
- PNLIPRP2 (pancreatic lipase related protein 2 (gene/pseudogene))
- ALG8 (ALG8 alpha-1,3-glucosyltransferase)
- CYLD (CYLD lysine 63 deubiquitinase)
- MELK (maternal embryonic leucine zipper kinase)
- NREP (neuronal regeneration related protein)
- ZNF586 (zinc finger protein 586)
- COL2A1 (collagen type II alpha 1 chain)
- EPB41L2 (erythrocyte membrane protein band 4.1 like 2)
- PHGDH (phosphoglycerate dehydrogenase)
- EP300 (EP300 lysine acetyltransferase)
- SLC66A2 (solute carrier family 66 member 2)
- RARB (retinoic acid receptor beta)
- AKAP8L (A-kinase anchoring protein 8 like)
- JAK1 (Janus kinase 1)
- IDS (iduronate 2-sulfatase)
- NR2F6 (nuclear receptor subfamily 2 group F member 6)
- ANXA4 (annexin A4)
- ACTL7B (actin like 7B)
- GMPPA (GDP-mannose pyrophosphorylase A)
- HSP90B1 (heat shock protein 90 beta family member 1)

Down-regulated or lower (71):
HESX1 BCL7A PCM1 DCAF6 COPZ1 NRAS APBA1 DNAH6 XBP1 PPIA HAVCR1 CREBBP ARHGAP25 PPP2R5D CLN3 DCP1A CALM1 CRYZ H2BC8 CASP6 CDKN2D CCDC40 USP6NL EMC7 CCDC33
FXYD6 TFAP2A TANC2 CACNB1 NRP1 PTPRF HLA-DRA DPT DCAF11 KCNK5 H2AC4 ARHGAP33 PDE4DIP ADAMTS7 KCNJ16 AP1M2 FAIM TP53BP1 ETF1 SMYD3 BLOC1S1 ACSF2 SPAG7 SLF2 PIN1
MTCL1 ADH5 ABCD3 HBB PHKB AOX1 NR4A3 TACC2 BNIP3L ASAP2 IFNW1 ZNF83 CAPN9 CALU DTX2 BHLHE40 PPFIBP2 ACAA2 ARHGEF17 ATXN2L IL17RC
